Gene set: CB-93-YZ07_1uM
Species: Homo sapiens
Database: Harmonizome dataset NIBR DRUG-seq U2OS MoA Box Gene Expression Profiles
Description: Dose=1uM, Sdz-mld-987, TLR8 Receptor Agonists;FKBP12 gene modulator;Calcineurin inhibitor;TLR7 Receptor Agonists targeting PPP3CA, PPP3CB, PPP3CC, PPP3R1, PPP3R2 (Novartis, 6918516)
Link: https://pubchem.ncbi.nlm.nih.gov/compound/6918516
Set type: drug perturbation
Association: gene-drug perturbation associations by differential expression of gene following drug perturbation
Measurement: gene expression by RNA-seq

Increased expression (5):
- CCT7 (chaperonin containing TCP1 subunit 7)
- PLAC8 (placenta associated 8)
- ID1 (inhibitor of DNA binding 1)
- ID3 (inhibitor of DNA binding 3)
- DAD1 (defender against cell death 1)
